BRD-A10662413_Prenylamine lactate_PC3_24.0_h_10.0_um
Homo sapiens, Harmonizome dataset LINCS L1000 CMAP Signatures of Differentially Expressed Genes for Small Molecules

Set type: small molecule perturbation
Association: gene-small molecule associations by differential expression of gene following small molecule perturbation
Measurement: gene expression by L1000 assay

Increased expression (49):
1060P11.3, APOA1, ARNT2, AZGP1, BLNK, CA2, CASP10, CLC, DENND1B, DEPP1, EFNA1, ENSA, ENTPD1, F13A1, FGFR2, GPNMB, GRB7, HEPH, HSPA4, IGL, IPO13, KRT20, LOC100272216, LYZ, MAOA,
MFAP5, MXI1, NFATC3, NT5E, PAWR, PDGFRA, PLA2G4A, PRSS2, RNASE2, S100A8, SCGB1D2, SCGB2A2, SCN3A, SI, SLC3A1, SLC5A3, SMAD1, SNX13, SPARC, TOX3, TPD52, TRIM2, ZFP36L2, ZNF586

Decreased expression (41):
- ACOT9 (acyl-CoA thioesterase 9)
- ACTB (actin beta)
- AK1 (adenylate kinase 1)
- AKR1C2 (aldo-keto reductase family 1 member C2)
- ANXA5 (annexin A5)
- CCL19 (C-C motif chemokine ligand 19)
- CDH2 (cadherin 2)
- COL13A1 (collagen type XIII alpha 1 chain)
- DLC1 (DLC1 Rho GTPase activating protein)
- EFEMP1 (EGF-like fibulin extracellular matrix protein 1)
- F3 (coagulation factor III, tissue factor)
- FABP4 (fatty acid binding protein 4)
- FABP5 (fatty acid binding protein 5)
- FLRT2 (fibronectin leucine rich transmembrane protein 2)
- FPGS (folylpolyglutamate synthase)
- G0S2 (G0/G1 switch 2)
- GAL (galanin and GMAP prepropeptide)
- HNRNPH2 (heterogeneous nuclear ribonucleoprotein H2)
- HSPB8 (heat shock protein family B (small) member 8)
- IGFBP4 (insulin like growth factor binding protein 4)
- LAMP5 (lysosome associated membrane protein 5)
- LHFPL6 (LHFPL tetraspan subfamily member 6)
- MAGED1 (MAGE family member D1)
- MARCKS (myristoylated alanine rich protein kinase C substrate)
- MATN2 (matrilin 2)
- MEX3C (mex-3 RNA binding family member C)
- NAMPT (nicotinamide phosphoribosyltransferase)
- NR2F1 (nuclear receptor subfamily 2 group F member 1)
- NR2F2 (nuclear receptor subfamily 2 group F member 2)
- PIK3R1 (phosphoinositide-3-kinase regulatory subunit 1)
- PLTP (phospholipid transfer protein)
- RAP2A (RAP2A, member of RAS oncogene family)
- RBP1 (retinol binding protein 1)
- S100A2 (S100 calcium binding protein A2)
- SACS (sacsin molecular chaperone)
- TGM2 (transglutaminase 2)
- TSPAN3 (tetraspanin 3)
- TSPYL5 (TSPY like 5)
- UFM1 (ubiquitin fold modifier 1)
- WFDC2 (WAP four-disulfide core domain 2)
- WWTR1 (WW domain containing transcription regulator 1)
